Organism: Homo sapiens
Source: Enrichr library RummaGEO DrugPerturbations 2025
Set type: genes differentially expressed after treatment with a drug or compound
Resource: https://rummageo.com/

Up-regulated or higher (695):
AACS AADAC ABCA3 ABCC10 ACD ACO1 ACSF2 ACTR10 ADAMTS10 ADAP1 ADARB1 ADCK1 ADCY7 ADCY9 ADGRB1 ADGRB2 AEBP1 AFAP1 AGK AGTRAP AHRR AK1 AK3 AKR1B10 AKT1S1
AKTIP AMFR ANAPC13 ANGEL1 ANGPT1 ANKRD13A ANTXR2 AOX1 AP2M1 APBB1IP APBB2 ARC ARF3 ARHGAP20 ARHGEF19 ARHGEF25 ARID5B ARL10 ARL15 ARL2BP ARMC9 ARMCX6 ASAP3 ATF5 ATF7IP2
ATG14 ATG2B ATOX1 ATP6AP2 ATP6V1F ATP8B2 ATP9A ATXN2 AZIN2 B4GAT1 BAZ1A BBS5 BBS7 BBS9 BCAS4 BCAT1 BCHE BDH2 BEX2 BEX3 BEX4 BNC2 BOLA1 BTBD6 C19orf81
C4BPB CABLES1 CACNA2D4 CACNG8 CALHM5 CAMK2D CAPZA1 CARD16 CARD6 CASKIN1 CASP4 CBFB CCDC102A CCDC106 CCDC184 CCDC68 CCDC71L CCDC8 CCNH CCNO CCZ1B CD164 CD4 CD55 CDC37
CDC42 CDC42EP2 CDK20 CDV3 CENPV CEP104 CERCAM CFAP20 CFAP46 CFH CFL2 CGREF1 CHIC1 CHIC2 CHMP5 CHPF CHRDL1 CHST10 CHTF8 CIPC CLDN11 CLIC4 CLIP3 CLMP CMBL
CMTR2 CNEP1R1 CNNM1 CNOT1 CNTFR COA7 COG4 COG5 COL3A1 COL8A1 COPS7A COPS8 COX16 CPA4 CPNE7 CPSF1 CPT1A CPXM1 CRACR2A CREB3L2 CREBL2 CRISPLD1 CSNK2A2 CTIF CTNNB1
CYBRD1 CYLD DAB2 DCAF4 DCTD DCTN2 DCUN1D3 DDAH1 DDR2 DDX19A DDX24 DDX47 DECR2 DENND2B DENND2C DENND3 DENND5B DGKE DGLUCY DHRS1 DHRS4 DHRS4L2 DHX38 DIRAS1 DISC1
DLC1 DLG1 DNAAF3 DNAJB14 DNAJB4 DPH1 DRC9 DSC3 DST DUS2 DYM DYNC1LI2 DZIP1 E2F4 EDEM3 EFEMP2 EHBP1L1 EHD2 EHHADH EIF2B2 ELAPOR2 ELL2 EMP1 ENOX1 ENPP1
ENTPD5 EPG5 ETFB ETS2 EVA1C EVC2 EXOC1 EXOC2 EXTL2 FAHD2A FAM13A FAM167A FAM229B FAM234B FAM50B FBLIM1 FBXL13 FCSK FEZ2 FGF20 FHOD1 FILIP1L FKBP14 FLII FLYWCH2
FMN2 FOCAD FOXL2 FRMD6 FSD1 FSTL1 FTO FUT8 FYB1 FYN FYTTD1 GABARAPL2 GADD45A GALNT1 GALP GAMT GBA1 GBP1 GDPD5 GFM2 GFOD1 GFOD2 GFUS GID4 GIT2
GJA1 GLMN GLT8D2 GMDS GNPDA1 GOLGA8B GOPC GOT2 GPRC5A GPX8 GRINA GSTP1 H4C15 H6PD HAND2 HAPSTR1 HCFC2 HCLS1 HDAC9 HDIP1 HEATR5A HEPHL1 HERC4 HERC5 HERC6
HERPUD1 HIC1 HLA-E HMGA1 HMGCL HMGCLL1 HOXA10 HOXA11 HOXA9 HOXB5 HOXB6 HOXC11 HOXC8 HOXD9 HS3ST3B1 HSD17B1 HSF1 HYDIN IFI16 IFI27L2 IFI44 IFIT2 IFIT5 IFT57 IGF2BP1
IKZF2 IL18R1 IL1RAPL1 IL31RA IL6ST INPP1 INPP4B ISL1 IST1 ITFG1 ITGA4 ITPR2 JAK2 JAM3 KATNB1 KBTBD7 KBTBD8 KCNN2 KDELR1 KDSR KIAA0513 KIAA0586 KIAA1191 KIF1A KLF14
KLF5 KLF9 KPNA4 KPTN KRT18 KRT8 LACTB LAMA4 LAMB1 LAMC3 LARP6 LDB2 LDLRAP1 LIFR LIMA1 LIPH LONP2 LOXL1 LRCH2 LRFN1 LRP5 LY6E LYPLA2 LYSMD2 LZTS1
MAGEB2 MANBA MAP4K5 MAPK11 MAPK15 MAPRE2 MARK4 MARVELD1 MAST4 MATK MAX MBIP MBLAC2 MCC MCCC1 MDK MFSD1 MIB2 MISO1 MLPH MMP17 MOCS1 MOCS2 MOK MOSPD2
MOV10L1 MRGPRF MRPL36 MRPL52 MSL3B MTOR MUC1 MXD1 MXRA8 MYD88 MYH13 MYH2 MYO18A MYO6 MYPN NAA30 NABP1 NAE1 NALCN NAMPT NAP1L5 NBPF26 NBPF3 NCAM2 NCK1
NEDD4 NEK7 NEMF NEMP2 NETO1 NFATC3 NHERF2 NIP7 NIPAL3 NIPAL4 NLRC5 NLRP1 NLRP10 NME3 NME4 NME7 NMRAL1 NOAZFP NOP9 NOTCH2NLB NPAS1 NPDC1 NT5C3B NUDT4 NUTF2
NYAP1 NYNRIN OGFOD1 OPRL1 OSMR OXA1L OXCT1 P2RY1 P3H2 P3H4 PALD1 PALS1 PAQR7 PARD6G PARP12 PAX9 PCDHB11 PCDHB2 PCDHB5 PCDHB9 PCDHGB5 PCNX1 PCNX4 PCSK1 PDE4DIP
PDE5A PDLIM5 PDP2 PDPR PDRG1 PEX6 PFDN5 PGM2 PHF21B PHKB PINK1 PITPNM2 PKP2 PLAC1 PLBD2 PLD3 PLEKHG4 PLPP6 PLPPR3 PLS3 PLSCR3 PLTP PLXNC1 PMAIP1 PODN
PODXL2 POGLUT3 POLE4 POLR3G PPA1 PPARD PPM1F PPM1H PPP3CA PPT2 PRCP PRDX2 PRG2 PRKG1 PRMT5 PRMT9 PRR16 PRSS12 PSG4 PSKH1 PSMD7 PTPN21 PTPRB PTPRF PTPRH
PTPRN2 PTPRS PTX3 PUS3 PVR PYCR1 PYGL RAB2B RAB8B RAMP1 RANBP10 RAP1B RAP2B RAPGEF2 RARB RARG RCAN1 RCN1 RGS2 RHOC RIN2 RNASEK RND3 ROCK1 RPRD1A
RPS6KL1 RPSA2 RRAS RTRAF RUNX3 RWDD4 RYR2 S1PR2 S1PR3 SACK1G SAMD12 SAMD9 SAMD9L SCARB1 SCFD1 SCN2A SCN8A SCN9A SCRN1 SDC3 SEC31A SEMA3A SERP1 SERPINH1 SFRP1
SH2D3C SH3BGRL2 SH3D19 SHARPIN SHC3 SIDT2 SIGMAR1 SIM2 SIX4 SKIC3 SLC33A2 SLC35D4 SLC38A7 SLC39A4 SLC43A3 SLC46A1 SLC7A6 SLC9A7 SMAD2 SMTNL1 SNAPC1 SNX18 SNX19 SNX6 SORBS2
SORD SOX18 SPATA18 SPTSSA SRMS SSU72 ST6GALNAC4 ST6GALNAC5 STING1 STK4 STRN3 STX11 STX12 STX8 STYX SULT4A1 SUSD1 SVEP1 SYNPO2 SYT14 SYT16 SYT17 TAF9 TANGO6 TAOK3
TARBP1 TBC1D23 TBC1D30 TBC1D3I TBPL1 TBX18 TBX20 TCF7L2 TECPR2 TEKTIP1 TENT5A TERF2 TERF2IP TFPI THBS3 TIAM1 TIGD2 TIMMDC1 TIMP1 TM7SF3 TMBIM1 TMED10 TMEM126B TMEM131L TMEM144
TMEM156 TMEM168 TMEM192 TMEM231 TMEM25 TMEM8B TMOD2 TMPRSS7 TNFRSF1B TNFRSF8 TNFSF12 TNK2 TNPO1 TOM1L2 TOP1 TOX4 TPM2 TPRG1L TPST2 TRABD2A TRAFD1 TRAPPC4 TRAPPC6B TRAPPC9 TRHDE
TRIM23 TRIM58 TRIP6 TSHZ1 TSPAN5 TTC39B TTC5 TUB TWIST1 TWIST2 UBR4 UBXN11 UROD USO1 USP15 USP2 USP53 UTP4 VAMP5 VGLL3 VIT VNN1 VPS35 VPS4A VPS4B
VTI1B VXN WDR59 WDTC1 XKR3 YIF1A YPEL3 ZDHHC1 ZFTRAF1 ZFYVE1 ZNF256 ZNF331 ZNF354C ZNF385A ZNF502 ZNF518B ZNF593 ZNF772 ZNRF1 ZSCAN18

Down-regulated or lower (302):
IMPA2, DBNDD2, ACMSD, TMF1, ABCC2, TMSB15B, MSX2, HGD, GRID2, PPFIA4, SMCO4, CEP350, LIN7A, EPB41L3, ACADS, MMS19, ABCC3, SMAD7, BBIP1, MYO1E, ARL17B, SLC34A3, ANKRD6, FMNL2, LRRC61,
OPLAH, HDAC1, FOSL2, MAP3K15, BNIP3, CCDC77, UGT1A3, CD2AP, ZNF165, ERI2, ZDHHC6, ZNF700, CDK5RAP2, GRIN2B, VAV3, UGT2B7, NXNL2, RNF5, KCNT2, VAV2, SNRNP48, NPIPB5, MACF1, POLDIP3, RFX7,
MTF2, DCAF12L1, COX20, SYK, ABCB6, PTPN6, SUCLG2, FAM162A, MXD3, TBC1D3G, GRTP1, ARHGAP4, VTI1A, GAREM2, LSR, ZNRF3, ZNF736, NUP43, FXYD6-FXYD2, AREG, MCF2L, ARX, RBPMS, TPR, NGEF,
PATJ, NASP, COXFA4L2, CLDN4, FLVCR1, MT1F, ABCC4, MAMDC4, STK32B, TMSB4Y, B3GAT1, ARHGEF16, LAD1, ANP32E, MACROD2, SHISA6, ZNF844, KCTD3, GRID1, SHOC2, DSPP, NHSL3, NUP85, LIN9, ZNF100,
SOX1, RNF138, OBSCN, KMT2A, KIF22, SPPL2A, MAGEL2, TMEM200C, ZNF320, TRPC3, NUDT12, PDZD8, TSPEAR, KLF11, UNK, TRABD2B, FGFR4, PRKAA2, KANSL1, PFKFB3, STOX2, IFITM10, NXPH4, KCTD7, AGPAT4,
LATS1, FGFR3, DNA2, RLF, ZC4H2, N4BP3, GPRC5C, RASGEF1A, CEP15, SH3BP2, TRIM59, ADCY10, ZNF69, SLC35F2, GALNT14, FXYD2, MSR1, HMGXB4, SSH3, ATP10A, HS6ST2, SASS6, MN1, LCOR, GPC4,
ZNF701, NPNT, TRIM32, TBL1Y, H2AC21, COL18A1, ZNF608, TRIM9, DDAH2, PCDH20, ZNF654, FAM149A, MTCL1, GMCL1, BMPR1A, SYNJ2, GSTA1, MYO3A, AKR1B10, FREM2, CCDC18, PRR36, ZNF714, BCL9, ITGAV,
BICC1, AJM1, EYA2, ZNF783, TMTC4, B4GALNT3, LMNB1, VCAN, MBNL3, ZFP3, KLHL14, ARSL, SMAD6, NPIPB13, TMT1B, PLAA, NEFL, DYRK1B, NYX, RASEF, QPRT, PLXDC2, SOX11, USP8, SCO2,
H4C15, MGST1, DCDC2, RTKN, SEC14L6, HUNK, ZFYVE19, GOLT1A, GPR161, ID4, H2BC4, CXXC5, LRRTM2, ZNF254, SGK3, PLXNB2, ZNF730, CYP27B1, SH3TC1, CACFD1, KATNA1, ASTN1, ADAM10, GABRB3, ALOX5,
TM9SF3, ADGRB3, DMRTA1, MNMIP1, ARSD, GLB1L2, C1QL3, XRCC2, PARD3, SGPP2, SHTN1, ID2, ZNF672, CELSR1, KIF26B, RBL1, LYSMD1, ZNF711, TES, SGCE, VEZF1, KCNIP1, LRRC4B, TOX3, HCN3,
ACBD5, KIRREL1, EMX1, H2BC18, LPGAT1, CX3CL1, MIDEAS, R3HCC1L, DNAAF3, CA2, PHIP, PAX8, IGSF3, GPR146, SRGAP1, KLHDC4, DNM2, SCD, HOOK1, PRR5-ARHGAP8, MTMR9, DCAF12L2, CHMP4C, RNASET2, LFNG,
SALL1, HAVCR1, RGS12, GINM1, SEMA6A, OGA, ABLIM1, TIMD4, CNTRL, PGBD5, ZNF626, ZNF429, ZNF687, ASPHD1, BIN1, KCP, NPIPB4, PDPK1, UGT1A8, SLC16A14, TRIM24, NEXMIF, FRMD4B, EOGT, PTPN3,
BARD1, ZNF43

Set: GSE195568 6 V 10 PALBOCICLIB HUMAN
Study: GSE195568
